# zomepirac-4479

Organism: Homo sapiens
Source: Harmonizome dataset CMAP Signatures of Differentially Expressed Genes for Small Molecules
Set type: small molecule perturbation
Association: gene-small molecule associations by differential expression of gene following small molecule perturbation
Measurement: gene expression by microarray

Increased expression (97):
- AAMDC (adipogenesis associated Mth938 domain containing)
- ACTL8 (actin like 8)
- ACTN3 (actinin alpha 3)
- ADAM7 (ADAM metallopeptidase domain 7)
- ADORA1 (adenosine A1 receptor)
- ARHGAP35 (Rho GTPase activating protein 35)
- C19orf73 (chromosome 19 open reading frame 73)
- C3AR1 (complement C3a receptor 1)
- CACNG1 (calcium voltage-gated channel auxiliary subunit gamma 1)
- CASP2 (caspase 2)
- CCNP (cyclin P)
- CD79B (CD79b molecule)
- CHAD (chondroadherin)
- CSHL1 (chorionic somatomammotropin hormone like 1)
- CTSE (cathepsin E)
- DRD2 (dopamine receptor D2)
- DYRK1B (dual specificity tyrosine phosphorylation regulated kinase 1B)
- FLT1 (fms related receptor tyrosine kinase 1)
- FOXG1 (forkhead box G1)
- FXYD2 (FXYD domain containing ion transport regulator 2)
- GK3 (glycerol kinase 3)
- GLB1L (galactosidase beta 1 like)
- HOXD1 (homeobox D1)
- HSF2BP (heat shock transcription factor 2 binding protein)
- HTR2A (5-hydroxytryptamine receptor 2A)
- ID4 (inhibitor of DNA binding 4)
- IGHD (immunoglobulin heavy constant delta)
- IGL (immunoglobulin lambda locus)
- ITGB1BP2 (integrin subunit beta 1 binding protein 2)
- JUND (JunD proto-oncogene, AP-1 transcription factor subunit)
- KCNAB1 (potassium voltage-gated channel subfamily A regulatory beta subunit 1)
- KCNF1 (potassium voltage-gated channel modifier subfamily F member 1)
- KCNN1 (potassium calcium-activated channel subfamily N member 1)
- KCTD17 (potassium channel tetramerization domain containing 17)
- KLK12 (kallikrein related peptidase 12)
- KRT19P2 (keratin 19 pseudogene 2)
- KRTAP9-9 (keratin associated protein 9-9)
- LILRA1 (leukocyte immunoglobulin like receptor A1)
- LRCH4 (leucine rich repeats and calponin homology domain containing 4)
- MAN2A2 (mannosidase alpha class 2A member 2)
- MAP2K5 (mitogen-activated protein kinase kinase 5)
- MAP7D3 (MAP7 domain containing 3)
- MAPRE3 (microtubule associated protein RP/EB family member 3)
- ME1 (malic enzyme 1)
- MICAL2 (microtubule associated monooxygenase, calponin and LIM domain containing 2)
- MINK1 (misshapen like kinase 1)
- MMP14 (matrix metallopeptidase 14)
- MYH14 (myosin heavy chain 14)
- NCALD (neurocalcin delta)
- NCOR2 (nuclear receptor corepressor 2)
- NDUFAF5 (NADH:ubiquinone oxidoreductase complex assembly factor 5)
- NEBL (nebulette)
- NF1 (neurofibromin 1)
- NFKBIB (NFKB inhibitor beta)
- NTS (neurotensin)
- OVOL1 (ovo like transcriptional repressor 1)
- PAPPA2 (pappalysin 2)
- PCP4 (Purkinje cell protein 4)
- PDK4 (pyruvate dehydrogenase kinase 4)
- PDPR (pyruvate dehydrogenase phosphatase regulatory subunit)
- PDZD7 (PDZ domain containing 7)
- PKDREJ (polycystin family receptor for egg jelly)
- PLCB2 (phospholipase C beta 2)
- POU6F1 (POU class 6 homeobox 1)
- PRDX2 (peroxiredoxin 2)
- PRY (PTPN13 like Y-linked)
- PTPRR (protein tyrosine phosphatase receptor type R)
- QPCT (glutaminyl-peptide cyclotransferase)
- QTGAL (queuosine-tRNA galactosyltransferase)
- RND1 (Rho family GTPase 1)
- RPL10L (ribosomal protein L10 like)
- RRP12 (ribosomal RNA processing 12 homolog)
- S100A5 (S100 calcium binding protein A5)
- SCN10A (sodium voltage-gated channel alpha subunit 10)
- SCN1A (sodium voltage-gated channel alpha subunit 1)
- SLC11A1 (solute carrier family 11 member 1)
- SLC16A5 (solute carrier family 16 member 5)
- SLC24A2 (solute carrier family 24 member 2)
- SMAD1 (SMAD family member 1)
- SMAD5-AS1 (SMAD5 antisense RNA 1)
- SPAM1 (sperm adhesion molecule 1)
- SPRR1A (small proline rich protein 1A)
- SPSB3 (splA/ryanodine receptor domain and SOCS box containing 3)
- SSX3 (SSX family member 3)
- ST7L (suppression of tumorigenicity 7 like)
- TAPBPL (TAP binding protein like)
- TDRD12 (tudor domain containing 12)
- TK2 (thymidine kinase 2)
- TMEM74B (transmembrane protein 74B)
- TMPRSS15 (transmembrane serine protease 15)
- TOP3B (DNA topoisomerase III beta)
- TRIM3 (tripartite motif containing 3)
- TSNAXIP1 (translin associated factor X interacting protein 1)
- TTLL3 (tubulin tyrosine ligase like 3)
- VPS37A (VPS37A subunit of ESCRT-I)
- ZNF747 (zinc finger protein 747)
- ZXDB (zinc finger X-linked duplicated B)

Decreased expression (96):
- ACKR3 (atypical chemokine receptor 3)
- ACSL4 (acyl-CoA synthetase long chain family member 4)
- ANXA10 (annexin A10)
- ARL14 (ARF like GTPase 14)
- ARSJ (arylsulfatase family member J)
- AURKC (aurora kinase C)
- BAG4 (BAG cochaperone 4)
- BEX1 (brain expressed X-linked 1)
- BGLAP (bone gamma-carboxyglutamate protein)
- C14orf93 (chromosome 14 open reading frame 93)
- C1QTNF1 (C1q and TNF related 1)
- C1R (complement C1r)
- C3 (complement C3)
- CBX8 (chromobox 8)
- CCNJL (cyclin J like)
- CFAP69 (cilia and flagella associated protein 69)
- CHKB (choline kinase beta)
- CISH (cytokine inducible SH2 containing protein)
- COBL (cordon-bleu WH2 repeat protein)
- CYP26B1 (cytochrome P450 family 26 subfamily B member 1)
- DFFB (DNA fragmentation factor subunit beta)
- DMTN (dematin actin binding protein)
- DNAJA4 (DnaJ heat shock protein family (Hsp40) member A4)
- DNAJC17 (DnaJ heat shock protein family (Hsp40) member C17)
- DNAJC24 (DnaJ heat shock protein family (Hsp40) member C24)
- DOLK (dolichol kinase)
- DRC4 (dynein regulatory complex subunit 4)
- DRC9 (dynein regulatory complex subunit 9)
- EDIL3 (EGF like and discoidin domains 3)
- FIRRM (FIGNL1 interacting regulator of recombination and mitosis)
- GABPB1-IT1 (GABPB1 intronic transcript)
- GJC1 (gap junction protein gamma 1)
- GLS2 (glutaminase 2)
- GPATCH3 (G-patch domain containing 3)
- GRAMD4 (GRAM domain containing 4)
- GSTCD (glutathione S-transferase C-terminal domain containing)
- GUSBP3 (GUSB pseudogene 3)
- H1-3 (H1.3 linker histone, cluster member)
- H3C8 (H3 clustered histone 8)
- HYMAI (hydatidiform mole associated and imprinted)
- IFI6 (interferon alpha inducible protein 6)
- IPPK (inositol-pentakisphosphate 2-kinase)
- KDM4D (lysine demethylase 4D)
- KIRREL1 (kirre like nephrin family adhesion molecule 1)
- LLGL2 (LLGL scribble cell polarity complex component 2)
- MAP1S (microtubule associated protein 1S)
- MDFI (MyoD family inhibitor)
- MED4 (mediator complex subunit 4)
- MFSD11 (major facilitator superfamily domain containing 11)
- MGC12488
- MGMT (O-6-methylguanine-DNA methyltransferase)
- MRPL44 (mitochondrial ribosomal protein L44)
- MUC3A (mucin 3A, cell surface associated)
- MUL1 (mitochondrial E3 ubiquitin protein ligase 1)
- MX1 (MX dynamin like GTPase 1)
- NAA80 (N-alpha-acetyltransferase 80, NatH catalytic subunit)
- NMB (neuromedin B)
- NT5C (5', 3'-nucleotidase, cytosolic)
- NUBP2 (NUBP iron-sulfur cluster assembly factor 2, cytosolic)
- NUP62CL (nucleoporin 62 C-terminal like)
- OR7E47P (olfactory receptor family 7 subfamily E member 47 pseudogene)
- OVGP1 (oviductal glycoprotein 1)
- P2RX5 (purinergic receptor P2X 5)
- PGGT1B (protein geranylgeranyltransferase type I subunit beta)
- PGPEP1 (pyroglutamyl-peptidase I)
- PHEX (phosphate regulating endopeptidase X-linked)
- PLA2G15 (phospholipase A2 group XV)
- POLL (DNA polymerase lambda)
- PORCN (porcupine O-acyltransferase)
- PRKAA2 (protein kinase AMP-activated catalytic subunit alpha 2)
- PRR14L (proline rich 14 like)
- SDC3 (syndecan 3)
- SLC35C1 (solute carrier family 35 member C1)
- SLC9A7 (solute carrier family 9 member A7)
- SMG1 (SMG1 nonsense mediated mRNA decay associated PI3K related kinase)
- STEEP1 (STING1 ER exit protein 1)
- TAF15 (TATA-box binding protein associated factor 15)
- TANC2 (tetratricopeptide repeat, ankyrin repeat and coiled-coil containing 2)
- TBC1D19 (TBC1 domain family member 19)
- TGS1 (trimethylguanosine synthase 1)
- THRAP3 (thyroid hormone receptor associated protein 3)
- TM7SF2 (transmembrane 7 superfamily member 2)
- TMEM120B (transmembrane protein 120B)
- TMEM53 (transmembrane protein 53)
- TOGARAM1 (TOG array regulator of axonemal microtubules 1)
- TPST2 (tyrosylprotein sulfotransferase 2)
- TSPAN1 (tetraspanin 1)
- UAP1L1 (UDP-N-acetylglucosamine pyrophosphorylase 1 like 1)
- USP18 (ubiquitin specific peptidase 18)
- VASH2 (vasohibin 2)
- WWC2 (WW and C2 domain containing 2)
- ZBTB6 (zinc finger and BTB domain containing 6)
- ZNF124 (zinc finger protein 124)
- ZNF358 (zinc finger protein 358)
- ZNF623 (zinc finger protein 623)
- ZNF778 (zinc finger protein 778)
